Gene list: MGS15 Rat extraocular age28d v birth PMID 15138310
Species: Rattus norvegicus
Database: Enrichr library SysMyo Muscle Gene Sets
Study: PMID:15138310
Set type: genes differentially expressed in disease samples or models against controls
Resource: http://sys-myo.rhcloud.com/

Down-regulated or lower (135):
Aard Acat2 Acot1 Actg2 Adh1c Ago2 Agrn Akap8 Alcam Anxa2 Apex1 Aspn Basp1 Bex3 Btg3 Capn6 Cask Casp2 Casq2 Ccnb1 Ccnd2 Ccnl1 Cd24 Cd82 Cdk1
Cdo1 Celsr2 Cnn3 COBA1 Col12a1 Col5a2 Cp Cpt1a Csnk2b Csrp1 Csrp2 Csrp3 Ctsk Cyp1b1 Xrn2 Ddx39b Ddx46 Dhx9 Dlk1 Egr1 Enpp3 Epcam Erbb3 Ezr F1M1G7
F1M710 F2r Gata6 Gatm Gdf10 Gnai3 GNAS3 Gnl3 Gpc3 Grb10 H2AFX Hmgcs2 Hmox1 Hnrnpa1 Hnrnpf Igfbp3 Klf10 Krt19 LCN2TRA2B Lgals3 Lgals7 Ppial4d Cdk4 Rps4x Rpl13a-ps6
LOC100365063 Lpar1 Lrp2 Map3k1 Marcks Mcm6 Mgst1 Mia Mllt3 Myog Nap1l1 Ndn Nedd4 Npm1 Nr2f1 Pgrmc1 Plagl1 Plk4 Plpp2 Pnn Postn Ppia Prim1 Prpsap1 Prss35
Psat1 Ptbp3 Ptn Ptprf Ptprz1 Rbm39 Rbp1 Rcn2 Rfc4 Hmgb2-ps6 Hmgb2l1 Rps15 Rrad Rtn1 S100a10 Sec61b Slc15a2 Smc4 Sorbs2 Sqle Ssrp1 Stmn1 Sub1 Tagln
Tkt Tmem129 Tmpo Top2a Tpm1 Tuba1c Tubb5 Tubb2b Vcan Ywhah Ywhaq
